Organism: Homo sapiens
Source: Harmonizome dataset Tahoe Therapeutics Tahoe 100M Perturbation Atlas
Set type: drug perturbation
Association: gene-drug perturbation associations by differential expression of gene following drug perturbation
Measurement: gene expression by RNA-seq

Increased expression (100):
LAMB3, PTMA, TMSB4X, RPS6, DDIT4, YWHAZ, PLAU, PRRC2C, TSC22D2, VEGFA, MACF1, CCNL1, MKI67, UGCG, OGA, BHLHE40, GPRC5A, HLA-B, MAP4K4, MUC4, WSB1, FTH1, CALR, HIF1A, SMAD3,
RPL35A, RIOK3, NPEPPS, ANLN, RPS19, B2M, RPL7A, YBX3, DSPP, TPT1, TNIP1, NRIP1, RPS8, KRT18, CKAP5, B4GALT5, KMT2E, UBA6, TPM4, RBM25, PNN, PDE8A, SDC4, EIF3A, PLAUR,
RPS2, KTN1, KIF5B, HNRNPU, RPL37A, FOSL1, G0S2, MAL2, EIF1, TNFAIP2, GOLGA4, LAMC2, NACA, NAMPT, AKAP12, RBM39, RTN4, SPATS2L, ZNF292, SETD5, RPS3, RPL12, TPR, SREK1, AFDN,
CD47, ADAR, ADM, CNBP, OPTN, BAZ2A, RNF149, HLA-C, MIS18BP1, TMF1, ELF2, RPS17, RLF, TAF15, SMC4, MTAP, NDUFV2, KPNB1, C3, XPO1, WAC, PSMA7, RPL19, CABIN1, BZW1

Decreased expression (100):
UBC, GAPDH, INTS6, AHNAK, ZSWIM6, HSPA5, HERC4, LMO7, ZBTB20, TMSB10, VMP1, APLP2, LAMA4, ASPH, PLSCR1, ITGA2, CANX, IMMP2L, PDLIM5, EFNA5, LDHA, RPS27A, TJP1, PCBP2, INPP4B,
SVIL, SMYD3, MYO1E, F3, LOC112694756, BPTF, LOC102724023, RASAL2, HNRNPC, ENO1, PICALM, S100A6, PATJ, SLC38A2, RAD51B, FHIT, AGAP1, IL1RAP, POTEF, ETV6, NF1, GULP1, ARHGEF28, CTNNA1, ARIH1,
MBD5, N4BP2L2, THBS1, PHLDB2, HMGA2, PLK2, VPS13B, JUN, ARL6IP1, TRAPPC9, FOS, TBC1D8, EXOC4, MYOF, USP34, SLC12A2, SGMS2, HMGA1, ZDHHC13, TNFRSF21, PDE4D, EGFR, RAPGEF2, ACTN4, ERBIN,
NABP1, ZCCHC7, VIM, VTI1A, SERPINB2, SORBS2, TBC1D5, MAML2, EGR1, CD44, OSMR, FBXL17, FER, EHBP1, ZNF638, CDK13, TM4SF1, ADGRG6, ARB2A, VCL, PHLDA1, HSP90AB1, FN1, CD55, DPYD

Gene set: Topotecan (hydrochloride)_Panc 03.27
Topotecan (hydrochloride) perturbation in Panc 03.27 cell line (Tahoe Therapeutics)
